Gene list: Serotonin Signals Gut-Liver Steatosis GSE120662 1
Species: Mus musculus
Database: Enrichr library RNAseq Automatic GEO Signatures Mouse
Study: GSE120662
Set type: genes differentially expressed between conditions of a GEO RNA-seq study

Up-regulated or higher (250):
1110065P20Rik, Abcd4, Abhd14a, Abhd17a, Ablim3, Acnat2, Acot7, Adra1b, Ahsa2, Angptl4, Arhgef26, Asap3, Aspdh, Atg14, Atp13a1, Atp2a2, Aup1, B4galt5, B4galt7, Bag1, Banp, BC024978, BC029214, Bcl7c, Bmp1,
Bmyc, Btd, Capn15, Ccdc117, Ccnl2, Cd200r2, Cdhr5, Cdip1, Cdk20, Cfb, Cgn, Chchd10, Chordc1, Ciart, Clk3, Cltb, Cnbd2, Coa3, Col13a1, Cope, Coq10b, Cxxc1, Cyp2c23, Cyp2c40, Cyp2d37-ps,
Cyp2d40, Cyth2, Dad1, Dct, Dctpp1, Dhx16, Dmrta1, Dnajb1, Dnajc3, Dpy19l3, E4f1, Ears2, Ecm1, Elob, Elof1, Endog, Epha2, Erhrt-ps, Etfbkmt, Fam193b, Fam25a, Fam3a, Fam47e, Fbxo31, Fetub,
Fkbp2, Fkbp4, Fkbp5, Foxa1, Foxk2, Gcgr, Gde1, Gfra1, Gin1, Gm10177, Gm10288, Gm14387, Gm14443, Gm15459, Gm28819, Gm5559, Gm8355, Gne, Grid1, Gtf2f1, Gucd1, H2az2, Hacl1, Herpud1, Hgfac,
Hint1, Hnf4a, Hras, Hspa8, Hsph1, Hyou1, Il13ra2, Il1r1, Il6ra, Inhbc, Ip6k2, Irx3, Itih1, Itih2, Itih3, Kdm6a, Klf13, Kyat1, Lamtor2, Lcat, Lhx6, Lpin1, Lsr, Lurap1l, Manf,
Map2k2, Map3k10, Map3k5, Gck, Mapkapk5, Mbd1, Mbd3, Me3, Megf9, Mettl26, Mif4gd, Miga1, Mllt1, Mpnd, Mpp4, Mrpl14, Mrps21, Mtfp1, Myo1e, Naa38, Naprt, Nat8f1, Ncln, Ndufa11, Ndufb7,
Nedd4l, Nfil3, Nlrp12, Nop16, Nr0b2, Nr1i2, Nrbp2, Nup62, Oser1, Pdia5, Pemt, Per1, Per2, Pfdn6, Pfkfb1, Phaf1, Pim3, Pisd-ps2, Pnpla6, Ppip5k2, Prdm2, Prdx4, Prl8a1, Proser2, Prss53,
Psmb6, Ptch1, Ptov1, Pxmp4, Tns1, R3hdm1, Rabac1, Rabgef1, Rad54l2, Rbm10, Rbm14, Ren1, Rhbdd2, Rnaseh2c, Rnf169, Rpl15-ps3, Rpp21, Rps12-ps3, Scrib, Sdc4, Serpina11, Serpine2, Shb, Shld2, Sigirr,
Skic2, Slc10a2, Slc17a1, Slc17a3, Slc19a1, Slc25a19, Slc25a44, Slc35g1, Slc45a3, Slc6a13, Slc6a9, Snrnp48, Snx22, Snx3, Ssr4, St3gal5, Stip1, Syvn1, Taf10, Taf4, Tcim, Thap1, Tmc7, Tmem150a, Tmem219,
Tmem37, Tmem41b, Tmem94, Trabd, Trappc2b, Trp53inp2, Ttc7b, Ttll8, Tuba4a, Uap1, Ubb-ps, Ube2g2, Uqcc2, Usp2, Vps37b, Wbp1l, Wdr90, Zbtb16, Zbtb40, Zfp598, Zfp970, Zfpl1, Znhit1, Znrf1, Zswim8

Down-regulated or lower (250):
5031439G07Rik, 9030619P08Rik, Abhd2, Accs, Acot2, Acot6, Actg1, Acvr1b, Adamts5, Adgrd1, Aldh1b1, Angpt2, Angptl2, Ank3, Ano1, Anxa5, Appl1, Arb2a, Atxn1, Bach2, Bhlhe41, Bmp2k, Bst1, Btc, Cc2d2a,
Ccdc3, Ccr5, Cd300lb, Cep120, Cep41, Cep70, Cep72, Chaf1a, Clec14a, Clec4b1, Clec7a, Col12a1, Col14a1, Col4a1, Cpeb3, Ctse, Cybrd1, Cyp2s1, Dbp, Dck, Ddx60, Dennd4a, Dgke, Dll4, Dnajc13,
Dnmt3a, Dock8, Dusp10, Eda2r, Eepd1, Efemp1, Egr2, Elf1, Enc1, Endod1, Esm1, Exo5, Exoc2, Exoc4, F2r, Fam171b, Fam3c, Fbxo21, Filip1, Flacc1, Fnip2, Frmd4a, Frzb, Fus, Fzd6,
G3bp2, Glcci1, Glg1, Gm15950, Gm27029, Gpc3, Gpcpd1, Gpm6a, Gpx8, Gsap, Gse1, Haus8, Hcar2, Hlcs, Hycc1, I830077J02Rik, Ifih1, Ifit1, Ifit2, Ifit3, Ifit3b, Igfbp5, Igfbp6, Il1rn, Inca1,
Iqce, Iqcg, Irgm1, Itga8, Itgax, Jarid2, Kcnj16, Kctd20, Kif3b, Kif7, Klhdc7a, Krcc1, L3mbtl3, Lamb1, Lgals1, Lima1, Lrrn4, Lrrc20, Lrrc39, Lrrcc1, Lyve1, Micu2, Mid2, Mmd2, Mmp12,
Msln, Muc16, Mup-ps5, Mx1, Myo9b, Nat8f4, Ncoa7, Nid1, Nkain4, Nmnat3, Nr2f2, Nrarp, Nup93, Oasl1, Osbpl3, Parp10, Parp12, Patz1, Pcdh17, Pcdh18, Pde4b, Pdlim2, Pdpn, Pfas, Pik3ap1,
Pkhd1l1, Plekhg6, Plk2, Podn, Ppfibp1, Prkab2, Pspc1, Rab34, Rad18, Rassf5, Rbm43, Rell1, Rfx4, Ripor2, Rnf152, Rnf213, Rnf43, Rps6ka1, Rras2, Rsad2, Rspo1, Sack1a, Samd4, Sbsn, Cd36,
Sdccag8, Sema3b, Sema3c, Septin10, Serinc5, Serpina7, Serpinb9, Serpine1, Sgk1, Sgk3, Shtn1, Siglecg, Slc23a2, Slc28a1, Slc41a1, Slc45a4, Slc6a8, Smoc2, Smo, Smpd3, Snapin, Snx29, Spata13, Spats2, Srxn1,
Stap1, Star, Stk32c, Sulf1, Synj2, Synpo, Taf1b, Taok3, Tbc1d1, Tbc1d24, Tbx3, Tcerg1, Tgfbi, Tgfbr2, Timp1, Tle3, Tlr12, Tm4sf1, Tmcc3, Tnfrsf19, Tns3, Trappc12, Trdmt1, Trim12c, Trim5,
Trim56, Trmt112-ps2, Ttc14, Tut4, Uaca, Upk1b, Upk3b, Usp18, Vps35l, Vsig10, Washc5, Wipf3, Wt1, Wwtr1, Zbtb25, Zbtb4, Zc3h6, Zfp-ps, Zfp316, Zfp386, Zfp608, Zfp629, Zfp704, Znfx1, Zwilch
